Organism: Homo sapiens
Source: Harmonizome dataset LINCS L1000 CMAP Signatures of Differentially Expressed Genes for Small Molecules
Set type: small molecule perturbation
Association: gene-small molecule associations by differential expression of gene following small molecule perturbation
Measurement: gene expression by L1000 assay

Increased expression (101):
IGBP1, ST13, VAT1, NOP53, DEPP1, CAMLG, CD55, ZNF277, TRIP6, BGN, H2AC25, GPNMB, COCH, DSP, TMEM158, LIMS1, IMPDH2, GREM1, GALC, SULF1, STX1A, IRS2, PPP2R3C, EIF3E, ABCA1,
VCAN, CCNB1IP1, EIF2S3, HSD17B11, KCNN4, SET, ADGRG6, TWIST1, INHBA, PHC1, SQSTM1, ANGPTL2, RGS5, EIF4B, TPP1, HES1, LETMD1, PHYH, GADD45B, SNHG32, PGLS, EIF3D, SWAP70, PTPRO, HMGA1,
ENTREP1, ADIPOQ, HMGA2, EIF3L, PRKAR2B, ITGBL1, CDK5RAP3, GSDMB, SYNE2, ITPR3, LAMA4, TGFB1I1, HEBP1, BAG1, MLPH, FOXN3, MAFF, RPL28, POSTN, MMP2, RPL36, PXDN, ARMCX1, GPX4, PAWR,
XYLT1, EDN1, YBX3, NUP210, PDLIM5, MYC, SFN, NPDC1, GAB2, 1060P11.3, RPL15, CELF2, HDAC9, S100A7, CD44, GATA3, ANXA1, CYTH1, SLC25A6, ATP9A, DUSP6, AEBP1, CHI3L1, CTSK, PTEN,
TMSB15A

Decreased expression (123):
ABAT ADD3 ADGRG1 ADI1 AGT AK4 AKR1B10 ANXA6 ARF4 ASS1 ATP1A1 ATP1B1 AURKA BCHE BHLHE40 BNIP3 CA2 CADM1 CCL2 CCNB1 CCND2 CD58 CDC20 CFB CLU
COL4A5 CTSC CTSZ CYB5A DBI DDIT4 DHCR24 DHCR7 EGR1 EMP3 EPHX1 FADS2 FAH FAM162A FKBP14 FOLR1 GALNT2 GCLM GGH GLIPR1 GSTM3 HMGCR HMGCS1 IDI1 IFIT1
IGFBP2 IGFBP3 INSIG1 ITM2C KAZN KDELR2 KDELR3 KPNA2 KRT7 LAPTM4B LRRC59 MAGED1 MAL MAP1A MATN2 ME1 MFAP4 MLLT11 MSMO1 MYCBP NAT1 NCAM1 NEFH NFATC3 NSF
P4HA1 P4HA2 PCSK6 PDIA3 PDIA6 PDZK1 PEG10 PELI1 PFN2 PGK1 PGM1 PHGDH PIK3R1 PKM PLOD2 PPP1R3C PRKCB PSAT1 PSPH PTGDS QPRT RBP1 RRBP1 S100A4 SCARB1
SDF2L1 SLC16A3 SLC2A1 SLC2A6 SLC39A14 SLC7A5 SLPI SQLE SRPRB SSR1 ST3GAL5 SUB1 TMED9 TMT1A TSLIG3A TSPAN13 TXNDC9 UCHL1 UCHL3 UGT2B28 UXS1 WT1 ZBTB18

Set: BRD-K40175214_torin-1_HA1E_24_h_3.33_um
